bhlha15 17170023 pancreas lof mouse gpl339 gds1731
Mus musculus, Enrichr library TF-LOF Expression from GEO

Study: GDS1731
Set type: genes differentially expressed after knockdown, knockout, mutation or overexpression of the named gene
Resource: http://www.ncbi.nlm.nih.gov/geo/

Up-regulated or higher (139):
Aass, Ahcyl1, AK018038, Ak3, Akp3, Aldh7a1, Ap4b1, Ap4m1, Asb11, Bnc1, Atp5pb, Auh, Bex3, Bst2, Calm3, Canx, Capza2, Cbx3, Ccni, Ccnl2, Cct2, Cd164, Cd81, Cdk16, Cenpf,
Clip4, Col7a1, Cops9, Cox8a, Creld2, Ddb1, Ddx50, Dgcr6, Dhps, Dhrs3, Egf, Eif4h, Elapor1, Eloc, Fbxo36, Gc, Gjb1, Gjb2, Gjb4, Gm10335, Gm12481, Gm13363, Gns, Gpc1, Grcc10,
Gsn, Gstm1, Gstm2, Gsto1, Hnrnpab, Hnrnpdl, Hnrnpk, Hnrnpul2, Hspa9, Igdcc4, Immt, Iqgap2, Isoc1, Kars1, Kdelr3, Ldlrad4, Map4k4, Mapkap1, Mat2a, Mbd2, Mbnl1, Cblif, Mllt11, Myo7a, Ncoa6,
Ncor1, Ndufa1, Ndufa6, Nono, Ntn1, Nucb2, Nucks1, Odc1, P2rx4, Pam, Pbx3, Pdha1, Pdzd11, Peds1, Phgdh, Pias4, Pla2g1b, Plpp3, Polr1d, Ppp1r37, Psme1, Pycr2, Qtrt1, Rab3d, Rnd2,
Rnf5, Rpl7a, Rps27l, Rps6ka2, Sds, Scrn2, Sec11c, Secisbp2l, Sgk3, Slc7a2, Smarca1, Smpdl3a, Snhg1, Spast, Spcs1, Stk39, Sun1, Swi5, Tecr, Tekt1, Tfcp2l1, Tgm2, Timm10, Tmem97, Tmt1a,
Tnrc6a, Tpd52l2, Tra2b, Tram1, Tsc22d1, Tspan13, Ttc7b, Ubap2, Ufm1, Uqcrh, Use1, Vopp1, Washc2, Y11009
